Gene list: LJP006 A375 24H-radicicol-1.11
Species: Homo sapiens
Database: Enrichr library LINCS L1000 Chem Pert
Set type: genes differentially expressed after treatment with a drug or compound
Resource: https://clue.io/

Up-regulated or higher (74):
JMJD6 UCHL1 PTP4A1 ODC1 FXR1 DNAJB4 ASS1 CDKN1A CLU SLC2A3 IDO1 GMPR GAS6 TIGAR IL32 ZMAT3 LAMP3 TNFRSF10B CRYAB ALDOC KRT5 ME1 RAB11FIP1 SFN COQ8A
HSPB8 QPRT GPX3 SERPINH1 TTC39A DNAJB1 HSPA9 P3H2 PPP1R3C EPHX1 ALDH2 HSPA1A ASNS SCPEP1 GDPD5 ALAS1 FAS SLPI PIR ATF3 NUPR1 CITED2 KRT14 FAM117A FOLR1
IFRD1 TFRC PLD3 NXN GDF15 SESN1 HSPA4L CXCL13 AKAP8L GATA3 GCH1 HSPA6 FDXR KCTD5 PPP1R15A AKR1C1 MDM2 HMOX1 IER5 PLAC8 HSPH1 GJA1 GADD45A XIST

Down-regulated or lower (132):
ACP6 AKAP12 ALDH1A3 ANO1 ARHGAP12 ARHGDIB ARL4C ATXN1 BCHE C1QTNF3 CALD1 CAMK2N1 CCNE2 CCNF CD74 CD9 CDCA4 CDH19 CDK1 CFI CLMN CPA3 CSGALNACT1 CST6 CXCL14
DPYD DPYSL3 DUSP4 DUSP6 DYNLT3 ELK3 ELOVL6 EPHA3 EPS8 ERBB3 EREG ETV1 FAM3C FOXF1 GAP43 GAS7 GATM GPM6A GREM1 GULP1 HADH HEG1 HLA-DPA1 HLA-DPB1 HLA-DRA
HLA-DRB1 HMGA2 HS3ST1 IER3 IGF1R IGF2BP3 IGFBP3 IGFBP7 INHBA IRS2 JADE2 KCNS3 KHDRBS3 KLF9 KRT7 L1CAM LAMB1 LDB2 LOC728855 MAF MAGEA12 MAGEA3 MAGEA6 MAP3K5 MARCKS
MARCKSL1 MCUB MGP MMP16 NDN NES NPTX1 NRN1 NRP1 NT5E NTM OSBPL10 PCSK1 PDGFRA PDP1 PDZRN3 PHLDA1 PLAT PLCB1 PLP1 POLD4 POSTN PPFIBP1 PPP3CA PRIM1
PRKCA PTPRZ1 RGS5 RIN2 RNF128 SLC14A1 SORL1 SOX11 SPARC SPRY2 SPRY4 SPTBN1 SRPX ST3GAL5 STX1A SULF1 TFAP2B TGFBR2 TIAM1 TIPARP TLR4 TM4SF1 TNC TNFRSF21 TPBG
TRIM9 TSC22D1 VAT1 VCAN WWTR1 XYLT1 ZMIZ1
